# GDC-0879

Organism: Homo sapiens
Source: Enrichr library LINCS L1000 Chem Pert Consensus Sigs
Set type: genes differentially expressed after treatment with a drug or compound
Resource: https://maayanlab.cloud/sigcom-lincs/#/Download

Up-regulated or higher (249):
MET, SHC1, SCUBE2, TFF1, AZU1, MECOM, SHB, EGR3, BMP2, CTSG, NRP1, LTF, PCDH9, TRIP13, HMGA2, FOSL1, VPS72, RHOBTB3, AZGP1, AKR1C2, SUCLG2, CHI3L1, CBFB, CTSB, HMGA1,
GPI, ECM1, HBEGF, MUC5AC, IFRD2, SPP1, CRYBG1, FABP1, TNC, ATP6V0E2, SRPX2, DUOX2, BOP1, PLEK2, HLA-DRA, ENC1, SORBS1, ZCCHC24, CD44, SRPX, LGALS4, WWTR1, EREG, DHFR, ATP7A,
SORD, POLE2, G0S2, SRGN, EMP3, COL9A3, SVIL, CFB, MS4A3, PCNA, UBE2E3, ABHD14A, SFRP1, COL6A3, SLCO1B3, TGFBR2, UBE2C, MPDU1, WEE1, POSTN, GPX2, CAAP1, MMP1, GALNT7, SNTB2,
PFKFB3, TCN1, PHLDA1, TOP2A, FAM3C, SCG5, CD79B, CREB1, LIF, SPIN1, COL4A6, FAM162A, CHL1, ECHS1, GBE1, CXCL6, ADORA2B, NPY, GPX1, TUBA4A, CLC, PLA2G2A, NETO2, RRBP1, CTSC,
PLOD2, CEP170, IGLL1, ACD, C1QBP, ZBTB38, PLIN1, CXCL1, CDA, PSCA, SOX9, DCBLD2, SPRY2, PBX3, GSTA4, FOXO1, TCL1A, LRRC17, TSPAN6, RIN2, POF1B, KDM3A, PCK1, HMGCS2, TYMS,
STEAP1, ADGRA3, S100P, EGR1, LOXL2, RFC5, SYNM, EPHB2, KANK1, SERPINB8, APMAP, SIGMAR1, RPIA, TM4SF1, SH3BGRL, TMEM158, PROCR, PDE4D, SERPINB5, HP, TXNDC9, PLAT, STUB1, SPRED2, DDX10,
CEACAM1, BASP1, TIA1, FARSA, FABP4, E2F2, ABCA1, PCLAF, LYST, ASPH, ACSL5, MFAP2, ETV1, GOLM1, SLC2A6, FABP5, BIN1, TIMP4, BDH1, GPD1L, CYTL1, NBL1, MAGED1, ADIPOQ, PCYOX1,
BCHE, GEM, SH3BGRL3, LIPG, MARCKSL1, GSAP, COL4A5, TNFAIP8, PRR7, PLAU, CDKN2A, CD59, CHD7, IL33, SERPINE2, NT5E, CXCL8, TRIB1, LRIG1, TRIB2, AMDHD2, TGFBI, TRIP6, GPX3, MLPH,
AKR1C1, SLC25A13, ITGA6, NSMF, SOX10, HOXB6, F2RL1, GPM6B, HPRT1, NR2F1, ANXA10, SLC22A1, SLIT2, ELK3, ELANE, RUVBL1, NUCKS1, PRSS3, CD320, RGS2, ZWINT, MMD, CSRP1, NAV2, HLA-DPB1,
SCRIB, RNASEH2A, S100A4, RANBP1, DUSP4, CDCA4, PUF60, CD74, FNDC3B, PPARG, CCL2, SMAD3, CXCL14, FERMT1, CALR, PDLIM4, STX1A, CSGALNACT1, AKR1C3, DUSP6, SEC14L2, ACTG2, HAUS7, ACP6

Down-regulated or lower (241):
DPYSL2, APOD, DNAJC6, SPON2, KCNK1, LRRFIP1, THY1, NXN, MXRA5, OLFM1, DMD, UBE2B, CYP4B1, JCAD, IFNGR1, FAM117A, CRISPLD2, IFI6, DDAH1, CBS, TUFT1, DSP, EAPP, GSE1, COPG1,
FBLN5, DCN, MAGEA3, GNAQ, TFDP2, ISG15, CTH, SEPHS2, IFI27, RPS6KA2, GNPTAB, ISCU, QKI, ADCY9, ATF3, IRF7, GADD45B, CRISP3, MTHFD2, HBB, SCD, NMU, NPTX2, RGS10, IL32,
S100A14, HPSE, NHERF1, HIPK1, KRT19, ZNF652, TSC22D3, CD55, BIRC3, HSPB8, MED13L, CYP1B1, ATF4, OXTR, JAM2, RAPGEF5, FTH1, OSR2, RTN3, RASGRP1, ASS1, EMP2, RNF11, DCUN1D4, ARMCX3,
RAB25, GREM1, DCLK1, JADE3, GABARAPL1, NLRP2, INSR, DUSP10, FNBP1, ABHD4, RAB11FIP1, EZR, DUSP5, GLS, CPT1A, POLR1D, SNAP25, KDM5D, PSG5, MYO1D, BEX4, ARMCX1, ACTA2, OPTN, ZNF304,
TIMP3, ZMAT3, SYT1, SGMS1, TNFRSF11B, PLXND1, SSR3, SLC7A5, OLR1, KCNS3, KRT8, ZNF329, SERINC5, LIMCH1, DNAJB9, ANOS1, MX1, RAP1B, EPB41L3, C2CD2, SERPINB9, SLC3A2, PIEZO1, PPM1B, LHFPL6,
HEBP1, ITGBL1, SLIT3, SSPN, CRYAB, NOTCH3, TNNT1, NAP1L3, COX7A1, FDXR, AHNAK, REXO2, STS, OSER1, STAT1, JPT1, COBL, NUPR1, DDIT4, CHGB, CLDN8, SPINK2, TBC1D15, STAT4, PID1,
RAB11FIP2, EPHX1, SQLE, HERPUD1, RCAN2, PRSS8, IER5, EMX2, LITAF, TSPAN7, GNAS, BEX3, CLDN7, HSPA2, CHST15, TFRC, SLC1A3, FGG, GSTM3, PKD2, RPS4Y1, MFAP5, ADAT1, DEPTOR, ABCG2,
PLA1A, LRRC37A3, PEG3, PROM1, RAB9A, IFITM1, CES3, THBS1, CLIC5, DDX3Y, FABP3, DLK1, CARMIL1, PERP, MAGEA6, PELI1, RAB21, DKK1, DCAF6, NUP85, TMSB15A, DRAM1, CEMIP, EIF1AY, PPP1R3C,
SLC30A1, ATP6V1D, GOT1, CASP10, ERVMER34-1, ZNF586, SCD5, TOB1, TPD52L1, CXCL10, PVALB, RSL24D1, CALB1, BLVRA, EEF1A2, EIF1, AMD1, LAMP3, HOXC6, CSTA, USP7, CLEC3B, TFAP2C, FBXO11, FOLR1,
ASNS, DAPK1, CLDN10, CYB5R2, CD99, FGFR3, JAM3, SLC7A7, CALCOCO2, ANXA4, NQO2, SPINT1, CDH1, HMOX1, MAP1LC3B, PDZK1IP1
